# Hdac3 Enzymatic Skeletal Fuel GSE115226 1

Organism: Mus musculus
Source: Enrichr library RNAseq Automatic GEO Signatures Mouse
Set type: genes differentially expressed between conditions of a GEO RNA-seq study

Up-regulated or higher (250):
7530428D23Rik, Abcc8, Abhd18, Ablim2, Abtb2, Acadm, Acss1, Adamts14, Aebp1, Afap1l1, Agbl2, Agpat3, Agt, Aldh9a1, Ampd3, Anapc5, Ankrd6, Anxa11, Apol6, Appl2, Aqp4, Arap1, Arhgap10, Arhgap26, Arhgef17,
Arl3, Arl6ip5, Asf1b, Asrgl1, Atp13a3, Atp6v0e2, B4galt1, Bcap29, Blnk, Btbd1, Ca14, Cacng7, Calml4, Camk2d, Camta1, Cdkn1c, Cep19, Cert1, Chst8, Clic4, Clpx, Col9a1, Cpxm2, Creg1, Crybg3,
Cst3, Ctsl, Cuedc1, Cyp4f39, Ddx56, Dennd1b, Deptor, Dnajc27, Dusp18, Dusp29, Echs1, Egln3, Eif4ebp1, Elf3, Entrep1, Eprs1, Esrrg, Fads6, Fbxo44, Fer1l6, Fgf1, Fgf2, Fgfbp1, Fgfr1, Fndc3b,
Foxn3, Gadl1, Gas6, Gatb, Gdf11, Gltp, Gm12185, Gm12879, Gm18359, Gm42785, Gm42927, Gm44578, Gm45062, Gm5913, Gng2, Gnptg, Gprc5b, Grem2, Gstm2, Gstm7, Hadh, Hadha, Hadhb, Hat1, Hemk1,
Hibadh, Hoxa4, Hsbp1l1, Idh2, Idi1, Igfals, Igkc, Il18bp, Inpp4b, Inpp5a, Isoc2a, Itgae, Itgb5, Itpr1, Ivd, Kat2b, Kazald1, Kcnma1, Kcnq4, Kif16b, Klhl25, Lama5, Lamb2, Laptm4b, Lgalsl,
Lgmn, Limch1, Lingo3, Lmod1, Lpcat3, Lpl, Lpp, Lrp5, Lyplal1, Mapk14, Metrn, Mical3, Mlec, Mlf1, Mpv17l, Mrc1, Mreg, Mms19, Mthfd2, Mxra8, Napepld, Necab3, Nek7, Nhsl1, Nkx6-3,
Nnt, Oat, Oaz2, Odc1, Ogn, Or2y7, Osbpl1a, Paip2b, Palld, Pcx, Pdp2, Pex11a, Phospho1, Pik3cd, Pitpnc1, Pkig, Pak1, Pla2g4e, Pla2g5, Pla2g7, Plaat3, Plbd1, Plcl2, Plekhb1, Plet1,
Plin5, Pm20d2, Pole3, Ppard, Ppm1b, Ppp1r1a, Ppp3ca, Prkg1, Prnp, Ptpn4, Ramp1, Rasgrp3, Retnla, Rhoq, Ric8b, Riiad1, Rnf141, Rnf181, Rsph1, Sass6, Sav1, Sbk2, Cd36, Selenbp1, Sh2d6,
Sh3pxd2a, Sh3rf2, Shmt1, Shroom1, Sik3, Sipa1l1, Slc25a34, Slc27a1, Slc43a2, Slc66a2, Slco3a1, Slf1, Smpdl3b, Spns2, St3gal2, Stat5a, Tbc1d4, Tbl1xr1, Tgfb3, Thrb, Tirap, Tm6sf1, Tm7sf2, Tmem135, Tmem184a,
Tmem245, Tmem70, Tnik, Tnip1, Traf3ip2, Tspan15, Ttc7, Ttn, U2surp, Ush1c, Usp13, Usp18, Usp40, Usp46, Vamp5, Vtcn1, Vwa8, Wdfy1, Wdr70, Xpr1, Rad51, Zbtb20, Zcchc24, Zfp385a, Zmynd8

Down-regulated or lower (248):
Ddx54, Hsph1, Peg3, Arhgef28, Gpr155, Abra, Grb14, Map1lc3a, Spr, Epha7, Hook1, Ncs1, Slc47a1, Armcx4, Cd99l2, Pitpnm3, Igdcc4, Ces1d, Calm3, Tmem192, Ccdc50, Cdyl2, Ide, Cav3, Mfhas1,
Gnao1, Ankrd23, Bnip3l-ps, Arfgef1, Snph, Abca2, Kctd9, Ptov1, Ak4, Ifit3b, Ppp2r5b, Thap4, Pter, Neurl2, Helt, Lancl1, Tmem178b, Acads, Ubl4a, Sms, Ube2e3, Pcyox1, Lgals1, Rprd1a, Socs6,
Sms-ps, Abhd16a, Pdk1, Galnt5, S100a1, Parm1, H2bc4, Tmem184c, Mchr1, Tmc7, Tafa3, Fam241a, Dnpep, Ppp1r14b, Prdx2, Megf8, Ubqln4, Rap1gap2, Bcl7c, Pcdhga8, AC152063.15, Mllt11, Rp9, Ppp1r2-ps2, Mpped2,
Ehd3, Ptms, Cib2, Setx, Rufy3, Vwa7, Isoc1, Kmt5a, Plac9, Cdkn2d, Zbtb47, Trp53bp1, Set, Map3k7cl, Relb, Tas1r1, Egf, Unc5a, Nbdy, Stau2, Hddc2, Timp2, Bend7, Rsph3a, H1f2,
Armcx3, Mtcl1, Usp12, Pon3, Kcnq5, Rai14, Tmem254, Mark4, Actc1, Gpc1, Plekha2, H2bc6, Rapsn, Ccnq, Smarcd3, Qdpr, Klc2, Srpk3, Ptprk, Rtkn, Lap3, 0610009L18Rik, Cd55, Mrpl54, Slc4a7,
Cd151, Smarca1, Guk1, Serpinb6a, Pttg1, Gtpbp2, Maob, Entrep3, Hspa4l, Mvp, C2cd2l, Spast, Uap1l1, Tmt1a, Cyb5r1, Zmiz2, Tnfrsf23, Ahcyl2, Chrnb1, Dmxl1, Phc1, Ago4, Rorc, Gusb, Rnf187,
Kcng4, Gnb5, Kcnc3, Impdh1, Rabac1, Shisal1, Pclo, Macrod2, Inpp5j, Adgrl1, Nrtn, Myoz3, Zfp180, Castor2, Fat3, Cpeb2, Tcea3, Kif26b, Kcnn3, C1qtnf12, Tmed1, Iqsec2, Nudt4, Ostn, Raver2,
Tceal5, Zfp367, Unc45b, P2rx6, Sccpdh, Bex1, Cltb, Ephb6, Smurf2, Ccdc71l, Cc2d2a, Mfap3l, Tiam1, Map7, Gpat4, Dera, Apbb1, Hmgb3, Nol3, Muc4, Cd63, Panx1, Ttc28, Clcn4, Capn1,
Maz, Itga4, Txndc15, Sesn3, Atp9a, Frzb, Phf10, Nsd2, Snrpn, Sntb1, Rnf128, Tspan12, Pole4, Casr, Smyd2, Mllt3, Mboat7, Mdga1, Cyfip2, Sqor, Gm15446, L3mbtl3, Mpp3, Dusp3, Gm20458,
Exoc7, Usp20, Tysnd1, Abcd1, Fam234a, Mroh1, Asb1, Timm17b, Vegfd, RP23-389K5.5, Eif4e3, Cdc42bpg, Tafa5, Rab40b, Stbd1, Gnl1, Gamt, Insyn1, Rsu1, Pde8a, Iqsec1, Luzp1, Fam219a

Study: GSE115226
